Organism: Homo sapiens
Source: CM4AI KOLF21J CRISPRi Gene Perturbation Atlas, Harmonizome

Up-regulated genes (252):
COX6A1, MRS2, CREB3L3, ARL17B, MIP, TSSK4, CRYBA1, CD1C, CLEC12A, PADI3, BDKRB1, ATOH8, COXFA4L2, PRG2, AMER2, CATSPERT, GFRA4, PHF24, TNFSF9, GJD2, TRIM55, MOS, NWD1, APOC2, WDR87,
LRRK2, RHOQ, MUC1, ANGPTL2, ARSH, CCL15, CTAGE9, SPATA4, DUSP29, LHX5, MBD3L3, OCM, MYOM3, SLC30A5, MTNR1B, LRRC72, CCL25, WDPCP, GOLGA6B, GHSR, TMEM235, LARGE1, ZNF804B, MFF, NFAM1,
ZNF316, PLA2G2F, CCR7, SBSN, ERAP2, ZNF98, FAM90A12, RAG2, CHADL, TARM1, CPT1B, ALX4, DNAH1, ABCA12, H4C6, WNT4, ENTPD3, OR51I2, TG, MAG, B3GALT9, SCNN1B, KLK5, TNFRSF4, HCRT,
ADAM8, HS3ST6, DNAAF9, TCF7L2, PRSS50, DMRT1, CFAP206, PAX7, LOC114841035, DLGAP4, UNC5B, SMPD1, AGL, R3HCC1L, FCMR, HMBOX1, GYPB, RAF1, ZNF467, ZNF346, KLHL27, LMAN1L, SEPTIN12, C1GALT1C1L, STYXL2,
KRT3, CXCR6, CXCL11, TBX10, SPATA25, CMPK2, MAGIX, TREML1, JPH1, KLHL6, SLC37A2, SLC38A3, FCER1G, CIBAR2, GBP2, CACNG3, TYRP1, USP15, TCP11X2, ACSM4, NXPH4, VCX, DLL1, RSAD2, VAV1,
CDH10, CARMIL3, TNIP3, SYNGR4, GNGT2, AADACL3, SLC6A4, MAD1L1, HCRTR2, SYT2, ASIC3, CCDC87, ODF2L, CALR3, UQCRC1, OR1L6, FITM1, UBE2L5, CACNA2D1, TOR2A, C16orf78, GATA6, DNAH10, FAM180B, SLC26A4,
COPZ2, MS4A5, AMDHD1, PIAS4, SHCBP1L, SLIT3, MTHFR, IGSF21, TAS2R46, KCNA1, ADGB, PCDHB11, DMP1, LRRC73, RPN1, DLX3, LOX, GBX1, TBC1D28, NOTUM, ACOT4, ART1, MED31, SPMAP2L, ARHGEF9,
CCDC74B, IFI35, CD226, ZNF366, RBM10, EOMES, FAM177B, CTRB1, CCDC27, TBX20, UTS2R, PECAM1, LATS1, STON2, CYP4Z1, SOSTDC1, DNAAF6, GBGT1, EDDM3A, ADRB1, DVL3, TIPE2, TMEM204, KHDC3L, CHIC2,
DLX4, PSMA8, PRSS22, NHLRC4, SLC46A2, CXCR4, SPRR2F, DDC, H2BC1, MYO7A, PARP10, CAPN14, ITGAM, OR10A2, UNC93A, PROKR2, UBLCP1, TEX101, FKBP1C, MYL4, C1orf232, IRX3, UBXN10, EDN3, PNLDC1,
COPS5, C10orf53, HTR1E, DLK1, CCDC6, SYNDIG1, MBLAC1, H1-8, OXER1, PRDM12, WDR11, IGFL4, HLF, KCNA7, GRK1, PPP1R14D, TRPM1, CGB7, AP2A1, IL22RA1, NOTCH2NLB, NPAS4, LMCD1, SERPINA5, SMIM36,
TEKT3, DMTN

Silenced gene: H3C10
